sertaconazole
Homo sapiens, DSigDB

Evidence: expression signature from Connectivity Map microarrays

Down in HL60 cells (3):
COPA, EGR1, MCL1

Up in MCF7 cells (4):
- CYP26A1 (cytochrome P450 family 26 subfamily A member 1)
- DDIT4 (DNA damage inducible transcript 4)
- FAM30A (family with sequence similarity 30 member A)
- SLC7A11 (solute carrier family 7 member 11)

Down in PC3 cells (6):
MCL1, TMPO, PSD3, GOLIM4, LINC00273, ENO1
